Abiraterone acetate_A549
Homo sapiens, Harmonizome dataset Tahoe Therapeutics Tahoe 100M Perturbation Atlas

Abiraterone acetate perturbation in A549 cell line (Tahoe Therapeutics)

Set type: drug perturbation
Association: gene-drug perturbation associations by differential expression of gene following drug perturbation
Measurement: gene expression by RNA-seq

Increased expression (100):
- SERPINE1 (serpin family E member 1)
- FTH1 (ferritin heavy chain 1)
- AKAP12 (A-kinase anchoring protein 12)
- SPTBN1 (spectrin beta, non-erythrocytic 1)
- ANXA2 (annexin A2)
- SPAG9 (sperm associated antigen 9)
- UBR5 (ubiquitin protein ligase E3 component n-recognin 5)
- HELZ (helicase with zinc finger)
- ANKRD11 (ankyrin repeat domain 11)
- USP3 (ubiquitin specific peptidase 3)
- KCTD9 (potassium channel tetramerization domain containing 9)
- GOLGA4 (golgin A4)
- SRRM2 (serine/arginine repetitive matrix 2)
- PTPRJ (protein tyrosine phosphatase receptor type J)
- ITGB1 (integrin subunit beta 1)
- NUP58 (nucleoporin 58)
- NDRG1 (N-myc downstream regulated 1)
- RB1CC1 (RB1 inducible coiled-coil 1)
- WDR45B (WD repeat domain 45B)
- OGA (O-GlcNAcase)
- IGFBP3 (insulin like growth factor binding protein 3)
- BASP1 (brain abundant membrane attached signal protein 1)
- TRIO (trio Rho guanine nucleotide exchange factor)
- FLNB (filamin B)
- SEPTIN2 (septin 2)
- BIRC6 (baculoviral IAP repeat containing 6)
- KDM3A (lysine demethylase 3A)
- WAC (WW domain containing adaptor with coiled-coil)
- CEP95 (centrosomal protein 95)
- GRB10 (growth factor receptor bound protein 10)
- RBPJ (recombination signal binding protein for immunoglobulin kappa J region)
- RASA2 (RAS p21 protein activator 2)
- EIF4H (eukaryotic translation initiation factor 4H)
- NAV2 (neuron navigator 2)
- SBF2 (SET binding factor 2)
- ERO1A (endoplasmic reticulum oxidoreductase 1 alpha)
- SMAD3 (SMAD family member 3)
- PMM2 (phosphomannomutase 2)
- EEF2 (eukaryotic translation elongation factor 2)
- PUM2 (pumilio RNA binding family member 2)
- AHNAK2 (AHNAK nucleoprotein 2)
- CLINT1 (clathrin interactor 1)
- UBA6 (ubiquitin like modifier activating enzyme 6)
- GNPDA1 (glucosamine-6-phosphate deaminase 1)
- TFG (trafficking from ER to golgi regulator)
- LOC112694756 (uncharaterized LOC112694756)
- THOC2 (THO complex subunit 2)
- MDM2 (MDM2 proto-oncogene)
- AKT3 (AKT serine/threonine kinase 3)
- TOP2A (DNA topoisomerase II alpha)
- SLC6A6 (solute carrier family 6 member 6)
- MORF4L2 (mortality factor 4 like 2)
- SRP54 (signal recognition particle 54)
- MYOF (myoferlin)
- FMNL2 (formin like 2)
- CLTC (clathrin heavy chain)
- CASC3 (CASC3 exon junction complex subunit)
- PHLDB2 (pleckstrin homology like domain family B member 2)
- SMURF2 (SMAD specific E3 ubiquitin protein ligase 2)
- ESYT2 (extended synaptotagmin 2)
- CHD1 (chromodomain helicase DNA binding protein 1)
- MT1X (metallothionein 1X)
- VEZT (vezatin, adherens junctions transmembrane protein)
- EEF1A1 (eukaryotic translation elongation factor 1 alpha 1)
- ABTB3 (ankyrin repeat and BTB domain containing 3)
- ANLN (anillin, actin binding protein)
- RAB8B (RAB8B, member RAS oncogene family)
- RRBP1 (ribosome binding protein 1)
- SKIC3 (SKI3 subunit of superkiller complex)
- YBX1 (Y-box binding protein 1)
- CDC27 (cell division cycle 27)
- C1D (C1D nuclear receptor corepressor)
- USP9X (ubiquitin specific peptidase 9 X-linked)
- TNKS (tankyrase)
- QKI (QKI, KH domain containing RNA binding)
- MMAB (metabolism of cobalamin associated B)
- NUFIP2 (nuclear FMR1 interacting protein 2)
- MARCHF6 (membrane associated ring-CH-type finger 6)
- FGD6 (FYVE, RhoGEF and PH domain containing 6)
- KMT2C (lysine methyltransferase 2C)
- DGKD (diacylglycerol kinase delta)
- WDR43 (WD repeat domain 43)
- UBE2O (ubiquitin conjugating enzyme E2 O)
- KIF16B (kinesin family member 16B)
- PJA2 (praja ring finger ubiquitin ligase 2)
- PIK3C2A (phosphatidylinositol-4-phosphate 3-kinase catalytic subunit type 2 alpha)
- MIS18BP1 (MIS18 binding protein 1)
- RPL12 (ribosomal protein L12)
- ATP13A3 (ATPase 13A3)
- PLEC (plectin)
- ADAM9 (ADAM metallopeptidase domain 9)
- BTAF1 (B-TFIID TATA-box binding protein associated factor 1)
- RARS1 (arginyl-tRNA synthetase 1)
- FGFR1 (fibroblast growth factor receptor 1)
- GOLGA2 (golgin A2)
- ZNF292 (zinc finger protein 292)
- ENTPD7 (ectonucleoside triphosphate diphosphohydrolase 7)
- TOP1 (DNA topoisomerase I)
- SEC31A (SEC31 homolog A, COPII component)
- RTN4 (reticulon 4)

Decreased expression (100):
GAPDH PDE4D VIM KYNU KRT81 EXT1 PDE10A FTL CYP24A1 TXNRD1 PITPNC1 ASPH TMSB10 TPT1 IMMP2L PAPPA CA12 PKM POTEF RPS23 EIF1 UBC IGFBP4 ZSWIM6 HSP90AA1
ALCAM MCL1 DOCK5 ZBTB20 LDHA RPS13 MAML3 RPS11 GLIS3 VMP1 PARP14 RPS16 RPS24 SP100 RPL28 EGR1 AKR1C2 PTMA RPL31 S100A10 RPS6 RPS29 TPM4 WWOX MAP1B
BPTF RIGI RPL7A RHCG CALM2 TBC1D5 RPS27A KRT7 IGF1R CRIM1 FOXP1 CUX1 EHBP1 PALLD CD55 ALDH1A1 NCOA7 RNF213 NRP1 CXCL5 ABCC3 IFIT3 PLOD2 ZFP36L1 CD44
SLC7A11 B2M NRG1 DDX60L RPL37A RPLP2 TCIM EIF2AK2 RAB10 LOC102724023 PFN1 RPL8 ENO1 RAD51B HSPA9 VPS13B STAT1 HIVEP2 CEMIP EZR AGAP1 PTPRM WASF2 IFIT2 GRAMD1B
